Organism: Homo sapiens
Source: Harmonizome dataset CMAP Signatures of Differentially Expressed Genes for Small Molecules
Set type: small molecule perturbation
Association: gene-small molecule associations by differential expression of gene following small molecule perturbation
Measurement: gene expression by microarray

Increased expression (99):
A2M, ACOT11, ACTN2, ACVR1B, ANGPTL2, APAF1, ARHGAP35, ATP10A, B9D1, BEST2, BIRC7, C14orf93, C19orf73, CCDC170, CCNP, CD300A, CD300C, CETN1, CFI, CHD7, CLCN6, CMKLR2, COBL, COBLL1, CSPG4,
CTIF, CXCR4, CYP2B7P, DCAKD, DENND3, DEPP1, DNAJC3, DSCAM, DUSP7, EFNB3, EPS8L1, ERN2, FAAH, FAM3A, FBXW10B, FLJ22184, GAD2, GPR17, GSTA3, HGF, HOXA11, HRG, IGKV1D-13, IGLJ3, IKZF1,
INPP5J, IRF4, KIAA0040, KIAA0232, KIR2DL5A, KLHL18, KRT86, LAT2, LEPR, LINC00115, LMO2, LRRK1, MAPK8, MAU2, MED25, MTSS2, MVB12B, PAM, PCDHGA8, PITPNM1, PKP4, PLEKHG3, PLIN2, PTGER1, PTPRR,
PTTG3P, RAB6B, RPL13P5, RPLP2, SCN11A, SLC11A1, SLC15A2, SLCO1C1, SNRK, SPINK5, ST6GALNAC5, STC1, STRA6, SUGP1, SYMPK, TBL1Y, TBX2, TCF3, TNNT2, TPM2, TSC22D2, UBQLN4, ZCWPW1, ZNF609

Decreased expression (99):
- AAAS (aladin WD repeat nucleoporin)
- ABHD17B (abhydrolase domain containing 17B, depalmitoylase)
- ADAM15 (ADAM metallopeptidase domain 15)
- ADPRM (ADP-ribose/CDP-alcohol diphosphatase, manganese dependent)
- ALDH18A1 (aldehyde dehydrogenase 18 family member A1)
- ANKFY1 (ankyrin repeat and FYVE domain containing 1)
- APH1A (aph-1A gamma-secretase subunit)
- ASAP1 (ArfGAP with SH3 domain, ankyrin repeat and PH domain 1)
- ATAD5 (ATPase family AAA domain containing 5)
- BAX (BCL2 associated X, apoptosis regulator)
- BMAL2 (basic helix-loop-helix ARNT like 2)
- CA9 (carbonic anhydrase 9)
- CBX8 (chromobox 8)
- CD82 (CD82 molecule)
- CDC37 (cell division cycle 37, HSP90 cochaperone)
- CDKN2D (cyclin dependent kinase inhibitor 2D)
- CHM (CHM Rab escort protein)
- CHRNA5 (cholinergic receptor nicotinic alpha 5 subunit)
- CLEC2B (C-type lectin domain family 2 member B)
- CLUHP3 (CLUH pseudogene 3)
- CORT (cortistatin)
- CRIP2 (cysteine rich protein 2)
- CWF19L1 (CWF19 like cell cycle control factor 1)
- EML4 (EMAP like 4)
- EPHX2 (epoxide hydrolase 2)
- EXOC5 (exocyst complex component 5)
- F2R (coagulation factor II thrombin receptor)
- FAM186A (family with sequence similarity 186 member A)
- FBRS (fibrosin)
- FZD3 (frizzled class receptor 3)
- FZD8 (frizzled class receptor 8)
- GALNT14 (polypeptide N-acetylgalactosaminyltransferase 14)
- GDE1 (glycerophosphodiester phosphodiesterase 1)
- GK3 (glycerol kinase 3)
- GNA13 (G protein subunit alpha 13)
- GNG7 (G protein subunit gamma 7)
- GOLGA8B (golgin A8 family member B)
- GPHN (gephyrin)
- GRPR (gastrin releasing peptide receptor)
- GTF2I (general transcription factor IIi)
- GUCY1A1 (guanylate cyclase 1 soluble subunit alpha 1)
- H1-0 (H1.0 linker histone)
- HOXB13 (homeobox B13)
- HP1BP3 (heterochromatin protein 1 binding protein 3)
- INCENP (inner centromere protein)
- KDELR1 (KDEL endoplasmic reticulum protein retention receptor 1)
- KDM5C (lysine demethylase 5C)
- KIAA0319L (KIAA0319 like)
- KRI1 (KRI1 homolog)
- LIG4 (DNA ligase 4)
- LPAR3 (lysophosphatidic acid receptor 3)
- LSM14B (LSM family member 14B)
- MAP3K2 (mitogen-activated protein kinase kinase kinase 2)
- MCC (MCC regulator of Wnt signaling pathway)
- METTL16 (methyltransferase 16, RNA N6-adenosine)
- MPDU1 (mannose-P-dolichol utilization defect 1)
- MPI (mannose phosphate isomerase)
- MTNAP1 (mitochondrial nucleoid associated protein 1)
- NHEJ1 (non-homologous end joining factor 1)
- NMD3 (NMD3 ribosome export adaptor)
- NUS1P3 (NUS1 pseudogene 3)
- OSGEPL1 (O-sialoglycoprotein endopeptidase like 1)
- OSMR (oncostatin M receptor)
- PARPBP (PARP1 binding protein)
- PDZK1 (PDZ domain containing 1)
- PEX26 (peroxisomal biogenesis factor 26)
- PGD (phosphogluconate dehydrogenase)
- PHLDA3 (pleckstrin homology like domain family A member 3)
- PLEKHA2 (pleckstrin homology domain containing A2)
- PLXNB3 (plexin B3)
- PPP2R1A (protein phosphatase 2 scaffold subunit Aalpha)
- PRKCD (protein kinase C delta)
- PSAT1 (phosphoserine aminotransferase 1)
- PSMC3 (proteasome 26S subunit, ATPase 3)
- PWAR5 (Prader Willi/Angelman region RNA 5)
- RAB11B (RAB11B, member RAS oncogene family)
- RABL6 (RAB, member RAS oncogene family like 6)
- RNF146 (ring finger protein 146)
- SCYL2 (SCY1 like pseudokinase 2)
- SGPP1 (sphingosine-1-phosphate phosphatase 1)
- SH3GLB2 (SH3 domain containing GRB2 like, endophilin B2)
- SMU1 (SMU1 DNA replication regulator and spliceosomal factor)
- SPTBN2 (spectrin beta, non-erythrocytic 2)
- STIP1 (stress induced phosphoprotein 1)
- SUGCT (succinyl-CoA:glutarate-CoA transferase)
- SYTL2 (synaptotagmin like 2)
- TBC1D17 (TBC1 domain family member 17)
- TBL1XR1 (TBL1X/Y related 1)
- TMEM230 (transmembrane protein 230)
- TOMM22 (translocase of outer mitochondrial membrane 22)
- WNT10B (Wnt family member 10B)
- YIPF5 (Yip1 domain family member 5)
- ZFYVE21 (zinc finger FYVE-type containing 21)
- ZMAT3 (zinc finger matrin-type 3)
- ZMAT5 (zinc finger matrin-type 5)
- ZNF10 (zinc finger protein 10)
- ZNF415 (zinc finger protein 415)
- ZNF528 (zinc finger protein 528)
- ZNF76 (zinc finger protein 76)

Gene set: diphenylpyraline-4299
